Organism: Homo sapiens
Source: Harmonizome dataset NIBR DRUG-seq U2OS MoA Box Gene Expression Profiles
Set type: drug perturbation
Association: gene-drug perturbation associations by differential expression of gene following drug perturbation
Measurement: gene expression by RNA-seq

Increased expression (13):
- GAPDH (glyceraldehyde-3-phosphate dehydrogenase)
- RHOG (ras homolog family member G)
- LBHD1 (LBH domain containing 1)
- MLF2 (myeloid leukemia factor 2)
- PHPT1 (phosphohistidine phosphatase 1)
- NDUFA3 (NADH:ubiquinone oxidoreductase subunit A3)
- NDUFS8 (NADH:ubiquinone oxidoreductase core subunit S8)
- GRINA (glutamate ionotropic receptor NMDA type subunit associated protein 1)
- RYR2 (ryanodine receptor 2)
- SCAND1 (SCAN domain containing 1)
- NAA10 (N-alpha-acetyltransferase 10, NatA catalytic subunit)
- LSM7 (LSM7 homolog, U6 small nuclear RNA and mRNA degradation associated)
- TPM2 (tropomyosin 2)

Gene set: AC-53-YM36_1uM
Dose=1uM, N-[1-(Cyanomethyl-carbamoyl)-cyclohexyl]-4-[1-(2-methoxy-ethyl)-piperidin-4-yl]-benzamide, Cathepsin K Inhibitors targeting CTSK (Novartis, 10202732)
Link: https://pubchem.ncbi.nlm.nih.gov/compound/10202732
